Alteration Microrna-25 Balance Impairment GSE83144 2
Mus musculus, Enrichr library RNAseq Automatic GEO Signatures Mouse

Study: GSE83144
Set type: genes differentially expressed between conditions of a GEO RNA-seq study

Up-regulated or higher (250):
Kap, Wtip, Ppp1r1a, Mbd6, BC035947, Eif1, Emx2, Rhox6, Irf3, Fmo5, Zfp950, Rag2, Nrbp2, H2bc4, Gm42715, Sos2, Dnph1, Fbxo36, Kansl1l, Ahsa2, Polr2f, Dusp1, Ip6k2, Cyp2j13, Serpinc1,
Hspa8, Kdelr2, Slitrk6, Gm42785, Slc10a6, Doc2g, Rundc3a, Rbm12b2, Napsa, Trmt1l, Thoc7, Fah, Josd2, Ier3, Pfdn6, Rpp21, Tsc22d3, Mdm4, Zfp579, GM9747, Slc22a2, Oser1, Dusp6, Serpina1f, Pdk4,
Gatb, Srsf11, Tbca, Selenok, Osgin1, Luc7l3, Trim7, Morn2, Btf3, Lmo4, Ptges3, Prodh, 2310061I04Rik, Klf2, Gm29216, Med20, Atp6v1c2, Zc3h7a, Arpc5l, Trir, Sult1a1, Ly6a, Rbm8a, Erich4, Gm20716,
Tmem150a, Gstk1, Mrpl45, Srsf2, Tmem25, Mapre3, Iah1, Anapc16, Taf15, Aspdh, Slc5a3, Atf4, Lgals4, Abhd11, mt-Nd3, Pan3, Fam193b, Gadd45g, Treh, TMEM28, Angptl4, Pdrg1, Tsku, Snhg11, Lipo3,
Cox20, Cyp1a1, Ddx5, Plk3, Ccnl1, Gm6158, Eef1d, Slc2a4rg-ps, Cyth2, Pmm2, Cys1, Gm29617, Macir, Map3k6, Trmt112, Creld2, Hoxa5, Cep85, Igip, Clk1, Polr2j, Rnasek, Gnpnat1, Hspa1a, Cebpd,
Mterf4, Zkscan3, Cyp4a12a, Herpud1, Kifc2, Mlxipl, Derl2, Ndrg2, Nfyc, Mcl1, Snrnp48, Akirin2, Tma7, Resf1, Alas1, Rnpc3, Ccnl2, Mrpl21, Jun, Pim3, Per1, Tmigd1, Zbtb16, Luc7l, Mrps6,
Zc3h11a, Cisd3, AC149090.1, Cdk2ap2, Mrps25, Cblc, Igfbp4, Tmem176a, Per2, Jmjd6, Cpe, Safb2, Tcf7l2, Zbed3, Slc4a9, Higd1c, Ivd, Cyp2d9, Hao2, Ubb, Eif1b, RP24-560O24.2, Blvra, H2aj, Chd9,
Wdr97, Nit2, Hnrnph3, Dnah14, Ccl21d, Atp5pf, Rgs2, Adrm1, Kyat1, Nat2, Zfas1, Fkbp5, Camk2n1, Park7, Izumo4, Ctdnep1, Ccar1, Cebpb, Dnajb4, Gng5, Irx3, Tra2a, Dynll1, Hnrnph1, Upp2,
Anxa13, Neurog2, Sgk1, Gm45038, Ccn2, Ggct, Adgrg3, Idnk, Selenbp2, Rpl22l1, Rpl5, Clk4, Macrod1, Atp6v0b, Zfp36, Coq10b, Pabpn1, Bend5, Pcyt2, Ndufa10, Gadd45gip1, Clec2d, Eif4ebp3, Kcnt1, Tmem252,
Zcchc7, Clybl, Metap1d, Usp2, Il34, Gm10401, GM20388, Ankzf1, Sec11a, Hbegf, Fkbp2, Slc60a2c, Ntan1, Manf, Proc, Endog, C1qbp, Prpf39, Vkorc1, Rnf169, Hsf2bp, Cuta, Rbm4b, Trim39, Trabd2b

Down-regulated or lower (250):
2510009E07Rik, A1cf, Abca1, Abca13, Abca2, Acly, Adamts15, Adcy9, Add3, Adnp, Aff4, Ago1, Akap9, Akr1c18, Alg10, Angpt1, Ankfy1, Ankrd17, Ankrd28, Ankrd52, Arap2, Arfgef1, Arfgef2, Arhgap5, Arhgef10l,
Arhgef12, Arrb1, Ascc3, Atf6, Atf7ip, Atm, Atp13a3, Atp7a, Atrx, Avl9, B4galnt3, Bcl6, Birc6, Bltp1, Bltp2, Bmpr2, Bsnd, Btbd7, Casr, Ccdc88c, CCL21C, Cdc42bpb, Celsr1, Cfh, Cgnl1,
Clcn5, Clec16a, Clock, Cltc, Cnot1, Cnot12, Cog5, Col14a1, Dab2ip, Dag1, Dcaf7, Dcn, Ddx3x, Deptor, Dgkd, Dhx38, Dock1, Dpp8, Dync2h1, Dyrk2, Eif4ebp2, Fam120c, Fam13a, Fam91a1, Farp2,
Fbxw5, Flnb, Fn1, Fzd1, Galnt2, Gatm, Gcn1, Gdf7, Gfpt1, GM20425, Gm26566, Gm4202, Gpalpp1, Gpam, Gspt1, Gtf3c1, Hacl1, Herc2, Hif1a, Hipk2, Hnrnpll, Cpd, Hook1, Hspg2, Ibtk,
Idi1-ps1, Il6st, Itga1, Itih5, Itm2c, Itpr1, Itpripl2, Kctd17, Kdm5a, Kif13b, Kif16b, Kif1b, Kif3b, Klf12, Klhl11, Lcor, Ldlr, Lmbrd2, Lnpep, Lrba, Lrp1, Lrp2, Lrrc8b, Man1a2, Pcm1,
Megf9, Mia2, Mrs2, Mtcl2, Mtmr9, Myh10, Myo5b, Nav2, Nbeal1, Ndst1, Nedd9, Neo1, Nr2c2, Nrip1, Nynrin, Olfml1, Pakap, Pcdh1, Pcdh7, Pcnt, Pcnx1, Pde7b, Pdgfra, Pdlim2, Pdp2,
Pdpk1, Pdpr, Pgam1-ps2, Pik3c2a, Pja2, Pkhd1, Plcb1, Pls1, Ppara, Ppfibp1, Ppp4r1, Prex2, Prok1, Prrc2b, Ptch1, Ptges, Ptpn11, Ptpn4, Ptprf, Ptprg, Pygb, Rab11fip4, Rab11fip5, Ranbp2, Ranbp3l,
Rapgef1, Rassf8, Sash1, Serinc5, Sesn3, Setbp1, Setx, Sfrp1, Siae, Skic3, Slc11a2, Slc16a10, Slc25a12, Slc30a4, Slc43a2, Slc4a4, Slc5a12, Slc7a8, Slc8a1, Slc9a6, Smad3, Smad5, Sntb2, Snx29, Sorbs1,
Sorl1, Sowahb, Spag9, Srebf1, Steap2, Stk24, Ston2, Strn, Syde2, Taco1, Tars1, Tbc1d16, Tbc1d8b, Tbcd, Tfrc, Tgfbr2, Tmem64, Tmpo, Tnfaip2, Tnks, Tpm3, Trim2, Trim25, Tspan9, Ttc7,
Ube3c, Ubr1, Ugt2b34, Unc5b, Uprt, Usp24, Usp34, Usp5, Vcl, Vldlr, Vps13b, Wdfy3, Wdr6, Wdr7, Xpnpep2, Xpo4, Xrn1, Xylt1, Zfp106, Zfp395, Zfp462, Zfp516, Zfp526, Zfp871, Zyg11b
